Set: Genes Enriched In Macrophages Vs Microglia PMID24162652
Species: Homo sapiens
Database: Enrichr library HDSigDB Human 2021
Study: PMID:24162652
Set type: gene signatures collected for Huntington's disease research
Resource: https://www.hdinhd.org/

Genes (30):
AHNAK, ALOX15, C4A, C4B, C4B_2, CD5L, CFP, CRIP1, CXCL13, ECM1, EDNRB, EMILIN2, F5, FABP4, FCN1, FCN2, FN1, ICAM2, MSR1, PF4, PF4V1, PRG4, PTGIS, RETNLB, SAA1,
SAA2, SAA3P, SERPINB2, SLPI, THBS1
